Gene set: BRD-K93123848_RAF 265_HT29_24_h_3.33_um
Species: Homo sapiens
Database: Harmonizome dataset LINCS L1000 CMAP Signatures of Differentially Expressed Genes for Small Molecules
Set type: small molecule perturbation
Association: gene-small molecule associations by differential expression of gene following small molecule perturbation
Measurement: gene expression by L1000 assay

Increased expression (35):
1060P11.3, AGR2, BEX1, CBLB, CCND2, CD24, CRISP3, DDX17, EHF, FBLN1, FCGBP, GAS6, GRN, GSDMB, HLA-DMA, HSPB8, IGKV4-1, JAG1, KAZN, LITAF, MAN1A1, MARCHF8, NEAT1, NEFH, OLFM4,
PHGDH, PLAC8, QPRT, SELENBP1, SHANK2, SLC44A4, SPINK1, TMC5, TXNIP, WDTC1

Decreased expression (51):
AREG, CIAPIN1, CXCL8, DUSP6, EFEMP1, ENOPH1, FABP4, FABP5, FASN, FGB, FGG, FN1, FOS, FOSL1, FST, GGH, HOPX, HSPA1A, IER3, LEF1, LOXL2, LTF, MAGEA3, MAGEA6, MAP4K4,
PAICS, PHLDA1, PPAT, PRKAR2B, PUS7, RBMS1, RBP1, RDX, RGS2, RPS11, S100A2, S100A8, SCGB2A2, SERPINB5, SERPINE2, SLC35F2, SLC5A6, TFAP2B, TFPI, TKTL1, TM4SF1, TNS3, TREM1, UBE2E3, VCAN,
XIST
